Set: CPC017 A549 24H-geldanamycin-10.0
Species: Homo sapiens
Database: Enrichr library LINCS L1000 Chem Pert
Set type: genes differentially expressed after treatment with a drug or compound
Resource: https://clue.io/

Up-regulated or higher (84):
BTF3P11, BTD, ASCL1, CCDC25, AKIRIN2-AS1, IL16, NPM1, CYP2A7P1, STIMATE, PRCP, ADCY9, CCNA2, HTR3A, CHERP, IGHA1, TRAP1, IQGAP1, AMFR, TGM3, PSMB10, CD40, MAPRE3, ABCE1, CASP6, NIPSNAP1,
TP53BP1, NMT1, C11orf71, SUGCT, ZC3H7B, OGT, ADAMTS8, TAX1BP1, CRTC1, CNDP2, PTK2B, CNTN2, PSMB5, MTMR1, KLF3-AS1, EHD2, LOXL1, PKP3, KIR2DS2, CNTN5, IFI44L, P2RY13, FASTKD1, CAST, ASPN,
AAMDC, FBXO24, CASP10, CUL5, PLA2G2E, YIPF1, GPHN, GNG5, KLHL27, CACNA1G, ATP6V0E1, APOBEC3A, IDS, GRWD1, ULK2, FAM184A, ACKR4, RENBP, KDM5B, ERC2-IT1, TCP10L3, STAMBP, COL1A2, PID1, CST8,
FERMT2, MOG, FBXL12, SIRT3, SPACA9, RACK1, NRG1, DPYSL4, IL6ST

Down-regulated or lower (128):
DCAF6, CHRNA5, ALX3, RBCK1, GPR65, CALU, DENR, EIF2B3, EHMT1, DNAI2, ANK2, AQP1, FOLH1, ANP32E, ACSBG1, HDAC6, ADAR, LHX2, CCDC40, NRF1, PTPRC, GPX7, CACNA1I, HEBP1, AMACR,
ANKRA2, KIF14, B4GALT7, NUP93, IL1B, GFRA3, IL4R, RAB4A, DSG2, ACTG1, ARL4C, NALF2, HS3ST1, CARMIL1, DNAJC9, HLA-DRA, KIAA0753, DOC2B, DNAJC12, P2RY14, RRP8, AGL, HNRNPH2, PRKACA, GABRR2,
BATF, ATP6V1D, SH3BP5, CIAO3, FGFR2, EBLN2, GUCY1A2, HNRNPH3, APMAP, CCDC33, DICER1, PSMG1, ADCY2, CDC40, MAP2K3, EBAG9, FOSL1, CADM4, BMP3, TMEM230, AP1S2, CA4, ATG12, RADX, TRAM2,
EPHA3, ARHGAP35, BHLHE40, FLT1, CYP3A43, DNASE1L1, CHMP2B, CCL5, DKK3, KXD1, DDR1, HCN2, NOS3, NR2E3, CYB561D2, MSH6, ALMS1, FAM153A, HLTF, EPS8L2, UBE3C, FAIM, EED, ALOX5AP, SLC37A4,
AAK1, RFC2, CHRNG, TOR1A, BAHCC1, FAM149B1, CACNG4, CPNE6, HEMK1, ADAMTS7, SNCA, PGM1, SLC19A4P, CDK2, NALF1, MAPKAPK5, CEBPD, GABRG2, DNTTIP2, GRM8, CNMD, AP1S1, STX1A, LAGE3, CEP85,
CACNG5, CTNNAL1, ASPH
